Organism: Mus musculus
Source: KEA3, kinase perturbations GEO library
Content: genes that change after a single kinase is perturbed (GEO study)

Genes (317):
Teddm3, Pclaf, Vxn, Tedc1, Smim41, Acta2, Adam12, Adamts18, Aldh1a7, Alox8, Amn, Anxa4, Arg1, Arhgef39, Asf1b, Asphd2, Aspm, Atp12a, Aurka, BC055324, BC147527, Bcl2a1c, Birc5, Brinp2, Brip1,
Bub1b, C1qtnf2, Cbr2, Ccdc80, Ccl11, Ccl17, Ccl5, Ccnb1, Ccne1, Ccne2, Ccnf, Cd180, Cd3d, Cd3e, Cd3g, Cd52, Cdc20, Cdc25c, Cdca2, Cdca3, Cdca5, Cdca7, Cdca8, Cdt1, Cenpa,
Cenph, Cenpi, Cenpm, Cenpn, Cenpp, Cenps, Cep55, Chaf1a, Chaf1b, Chtf18, Ciita, Ckap2l, Cldn1, Clec11a, Clic6, Clspn, Col15a1, Col26a1, Col28a1, Crtac1, Cryba4, Csn3, Ctsw, Cx3cr1, Cxcl14,
Cxcl9, Cyp2s1, Dck, Dctpp1, Defb48, Depdc1b, Dlgap5, Dlx1, Dpp4, Drp2, Ear12, Ear4, Ebf2, Egr2, Eif2s3y, Ercc6l, Erdr1x, Erfe, Esco2, Espl1, F2rl3, Fam111a, Fam178b, Fam20c, Fancd2,
Fanci, Fbn2, Fcho1, Fcrl2, Fgd2, Fgf1, Fignl1, Folr2, Foxm1, Foxs1, Gdf10, Gdpd5, Gins3, H2-T5, Gpatch11, Gpc3, Gpr183, Gpr34, Gtse1, H1f10, H2-D1, H2-M2, H2-Oa, H2-Q8, H2-T10,
H2ac11, H2ac12, H2ac15, H2ac20, H2ac21, H2ac7, H2ax, Hapln1, Haus8, Heyl, Hirip3, H2ac10, H2ac22, HIST1H2AP, Hjurp, Ifi27l2a, Igsf9, Iigp1b, Il18r1, Il36rn, Il4i1, Incenp, Iqgap3, Irag1, Irf7,
Isg15, Islr2, Kank4, Kcnab2, Kdm5d, Kif11, Kif18b, Kif22, Kif23, Kif2c, Kif4, Kirrel3, Klk10, Klk6, Krt1, Krt17, Krt27, Krt34, Krt71, Krt73, Krt8, Krtdap, Lmnb1, Lmnb2, Lox,
Lrrc15, Ltb, Lum, Mad2l1, Mcm10, Mcm2, Mcm3, Mcm5, Mcm7, Melk, Meox1, Meox2, Mis18bp1, Mlana, Mns1, Mvd, Mxd3, Mycl, Mylk, Nat8f1, Ncapd2, Ncaph, Ncmap, Ndc80, Ndn,
Nmral1, Nphp4, Ear2, Nsg2, Nup210, Oas2, Oasl2, Ooep, Pbk, Pbp2, Pdgfrb, Phf11a, Phf11d, Phf19, Phgdh, Phtf2, Pidd1, Pif1, Pimreg, Pkmyt1, Plac9, Plekha6, Plk1, Plk4, Plscr2,
Plxdc1, Pnlip, Pold1, Pole, Prc1, Prelp, Prr9, Psmb9, Psmc3ip, Ptpro, Ptprv, Ptx3, Rad51ap1, Rad54b, Rad54l, Raet1b, Ramp1, Rapgef6, Rasgrp3, Rasl11a, Rasl12, Rbl1, Retnla, Rgs14, Rhox5,
Rnase1, Rnase2a, Rnase2b, Rnase6, Ror2, Rpa2, Rprm, Rptn, Rrm1, Rrm2, Sass6, Scg2, Sct, Sec14l2, Serinc2, Serpinb2, Serpinb3a, Sfrp1, Sh2d2a, Siglec1, Ska3, Slamf9, Slc15a2, Slc29a1, Slc2a6,
Slfn1, Smpdl3b, Sostdc1, Sox8, Sp7, Spc25, Spdl1, Sprr2d, Srpx, St8sia2, Stmn1, Stmn2, Stra6, Svep1, Tbx2, Tcf19, Ticam2, Tk1, Tnfrsf18, Tnfsf13b, Tonsl, Top2a, Tpmt, Tpx2, Trim62,
Trpc3, Ttr, Tuba3b, Tube1, Ube2t, Wdhd1, Wfdc1, Wfdc18, Wnt4, Xcl1, Ydjc, Zbtb46, Kbtbd6, Zcwpw1, Zfp365, Zfp825, Zwilch

Set: PDK1 KNOCKOUT MOUSE GSE42187 SAMPLE 2009
